Gene list: Vorinostat-Resistant Hct116 Vorinostat-Resistance Candidate GSE56788 9
Species: Homo sapiens
Database: Enrichr library RNAseq Automatic GEO Signatures Human
Study: GSE56788
Set type: genes differentially expressed between conditions of a GEO RNA-seq study

Up-regulated or higher (250):
LAMC1, RCC2, SERPINE1, TRAPPC1, GLIS3, CPOX, GGA3, CDC34, ELOVL6, FANCL, MAPKBP1, TMEM43, SNX9, IST1, TNFRSF10A, ATP6V1G1, JOSD1, MAPK8, PPP2CB, ARHGEF5, GNPDA1, LARGE2, PSMB5, BRWD3, VAMP3,
VPS37B, SLC36A1, CERCAM, SLC29A2, RAC3, LIMK1, DEDD, RNF10, DAP, ADGRL2, CTC1, LRFN3, MAPK8IP2, SCML2, ABCB6, RAB25, ASB13, TMEM54, PAQR4, RNF4, RAP2B, ELF1, PALLD, MEST, RNF38,
ATP10D, CRKL, NKAPD1, MAGEB1, TSC1, RCE1, PLEKHO1, JAZF1, COL6A3, SECISBP2L, MAP1LC3B, SLC2A3, XKR8, SS18L2, SH3GL1, STMN3, TUSC2, MKNK1, RP11-589F5.4, RNASEL, SYBU, ADGRF1, ARL5B, PTK2, RNF216P1,
AC013461.1, ZCCHC3, GDAP1, DDX60L, KLF3, ATXN7L3, AASS, JUN, CPLX1, TRABD, ZBED1, YOD1, SH3BP5L, TMED5, SPRYD3, AREG, ATP6V0E1, SLC35A4, IGF2R, NECAP1, LYPLA2, CTDSP1, AKAP13, MCC, TBC1D8,
FNDC3A, DCAF8, CITED2, ELK3, GABARAPL2, ASL, KCTD20, MID1, ATG9A, MGAT4B, AFG3L1P, ORMDL2, GPAT4, STK11, RNF123, GPR157, RUNX1, SOAT1, FRK, PPP1R37, EHD1, TBC1D3L, TAF11, RNF44, MPST,
RAPGEF2, RBM15B, CLNS1A, STK4, ATXN1L, SLC6A8, SFXN2, SCG2, ABAT, NBEAL2, RIMOC1, GET3, MSANTD3, MYO1C, GALNT3, OXSR1, TGOLN2, PRR14L, PSMD9, BAP1, ARHGAP12, KCNK6, F11R, CTSA, NACC2,
GNPTG, VTI1A, MACC1, TBC1D19, KLHDC3, UBE4B, MICA, COQ10B, UNC13A, NRBP1, GEMIN7, CENPQ, NSMF, SLC35E2B, GBA2, CSNK1E, OTUD3, KIF1B, GAA, FAM171A1, NKIRAS1, SMYD5, STRN4, FLVCR2, FASTK,
TRAPPC14, CEMIP2, CDC42SE1, EGLN2, EPG5, TUBGCP6, LMBR1L, PAK6, ORAI1, BCL2L12, EFTUD2, TRIAP1, VASH2, PRMT6, TACSTD2, ACVR2B, YWHAH, GPAT3, TNFRSF10B, MEX3D, FYCO1, MYO10, RFFL, AMMECR1L, NADK,
VGF, BSDC1, FAM234B, ARID3A, MYL6, GPCPD1, TMEM131L, ANKRD52, PDE4A, LPCAT3, PMAIP1, LRRC20, FKBP5, EFCAB14, MIER2, PEX26, BLMH, CPA4, LAMP1, JPT1, FN1, SENP2, WBP1L, BICD2, TMEM198,
GTF3C2, KCNQ2, KRT10-AS1, CTDSP2, ABT1, TBL1X, CCDC50, ANKRD13B, PIAS4, BAZ2A, TBC1D9, LIMA1, TRAF4, MAP2K4, TANGO6, SLC38A7, EIF4EBP2, TYK2, ITGA2, IVD, CLIP4, ST6GALNAC6, RTL8C, SNN, RETREG2

Down-regulated or lower (250):
CLIC4, USP12, SPATS2, CLASP2, ITPA, AGO2, SET, ZBTB10, CDC42SE2, UGP2, PCGF5, SH3TC2, AIDA, UBE2V2, PKP2, PGRMC1, SLC7A5, TRIM37, NAA30, CRIM1, PIKFYVE, MDM2, GHITM, IQSEC1, GOLGA1,
SLC7A11, KRT18, USP10, BLOC1S6, SPOPL, ETV5, ELK4, TBCB, SEL1L, CDC7, NAB1, PALM2AKAP2, UBE2Z, NOMO2, YWHAG, SMURF2, RHOT1, PAFAH1B2, GBE1, DDIT4, COPZ1, ZNF320, AP3D1, MAN2A2, HYCC2,
TAF9B, HNRNPA3, GNG11, IMPA1, SETD7, SLC11A2, KRT8, MRPL42, NFIA, CANX, MTPN, GID8, ANKRD10, TWF1, STAT1, CTDSPL2, TNS4, SYNCRIP, EIF1B, EIPR1, PHLDB2, AASDHPPT, KDM1B, JAG1, POLE3,
TMEM164, IARS1, HSPA13, ANP32E, THUMPD1, MAT2B, TMED10, RHOC, ARFIP1, SERTAD2, PRPS2, CDS1, NPTN, EIF5B, FNDC3B, PODXL, SNX27, UBXN1, VEZF1, SMS, UNC119B, TOMM20, SRSF4, FBXW11, HMOX1,
MTHFD1L, ANO1, TMA16, LRATD2, NAPG, RASSF3, TOMM70, KLF5, RAB23, RBM22, STYX, HSPA12A, CAPN7, SELENON, FTH1, KNL1, TMEM41A, ENDOD1, PTPN11, CHORDC1, SLC23A2, CYP24A1, NXN, JADE2, FYTTD1,
G3BP2, ARL1, KIAA1671, NQO1, TUBB3, ACBD3, TYW1, LRRC58, EHMT1, SNTB1, XTBD1, SLC35E1, WWTR1, SOS1, SYNJ2BP, RAB14, CSNK1G1, SFXN3, S100A4, JKAMP, IFITM3, RIPK2, FUBP3, ATP11C, LSM14A,
AP3M1, CAPNS1, STK39, TMEM64, LCN2, RAB8B, TGM2, PRKAA1, CERS6, TMEM41B, USP6NL, XPOT, MAP1B, MOB1A, PDS5A, MRPS6, MTFR1, PLAU, HPS4, BUD23, CCT3, MARCHF5, GRK3, DAG1, KLHL23,
SINHCAF, PAQR3, AEBP2, REST, SEPTIN10, VAMP7, SLC38A9, MYBL1, SOD2, YTHDF2, KCTD9, CCNJ, ARL2BP, NFXL1, LBR, NFIB, COPS2, ZNF680, UBA2, ATP1B1, PTGFRN, RNGTT, THAP12, FAM91A1, NF2,
AGFG1, TRIB3, SCAMP1, SLC3A2, DYRK2, SMC2, MFF, BECN1, CDCP1, DPYSL2, AK4, GMFB, WWC3, ALDH1A3, ABI2, COA6, BOLA3, FOCAD, HMGA2, ZNF704, CPNE3, IVNS1ABP, G3BP1, WARS1, COX6C,
MAN1A1, LRRFIP1, UGCG, PPIB, CPEB4, CILK1, SHISA5, GALNT7, DLST, VSNL1, GPD1L, TMEM209, MPP7, CIBAR1, ARL4C, LNPK, SEC23A, SYNGR2, IPO8, TESC, PBK, OTUD6B, CUL2, TMX3, CLINT1
